Organism: Homo sapiens
Source: Enrichr library LINCS L1000 Chem Pert
Set type: genes differentially expressed after treatment with a drug or compound
Resource: https://clue.io/

Up-regulated or higher (67):
ACOT9, ADCK2, ADD3, AHNAK, AKTIP, ALDH1A3, ANGPT2, APEH, APOA1, ARHGAP28, ARHGEF10, ARMCX6, ART3, ATG3, ATP6V1E1, ATXN2L, BBX, BEST2, BPESC1, CACNA1I, CARHSP1, CBLB, CD68, CEP85, CHGA,
CLN8, CLTB, CNPPD1, COL4A3, CRHR2, DECR2, DNAI2, DTNA, EIF4E, FAM107A, FGA, FN1, HAVCR1, HOXA11, HTR3A, IDUA, IGHM, ITGA5, ITGB2, ITIH3, KDM4A, L1CAM, LOXL1, NOL7, NOP14-AS1,
NR2E3, OTOF, PRKG1, PRPF18, PRR5, PTK2B, PVALB, PVR, RABGAP1, SEC23A, SH3BP5, SNHG20, TAF7L, TMEM144, TSR3, ULK2, XYLB

Down-regulated or lower (141):
- ADAM5 (ADAM metallopeptidase domain 5 (pseudogene))
- EPHB3 (EPH receptor B3)
- CRISP1 (cysteine rich secretory protein 1)
- ANXA11 (annexin A11)
- RXYLT1 (ribitol xylosyltransferase 1)
- ADSS2 (adenylosuccinate synthase 2)
- LSR (lipolysis stimulated lipoprotein receptor)
- EDA2R (ectodysplasin A2 receptor)
- TEAD3 (TEA domain transcription factor 3)
- ACTG1 (actin gamma 1)
- CHRNG (cholinergic receptor nicotinic gamma subunit)
- RSRP1 (arginine and serine rich protein 1)
- NPBWR2 (neuropeptides B and W receptor 2)
- ARHGEF18 (Rho/Rac guanine nucleotide exchange factor 18)
- ABR (ABR activator of RhoGEF and GTPase)
- HS2ST1 (heparan sulfate 2-O-sulfotransferase 1)
- METRN (meteorin, glial cell differentiation regulator)
- BMP7 (bone morphogenetic protein 7)
- MNAT1 (MNAT1 component of CDK activating kinase)
- GATA3 (GATA binding protein 3)
- CACNB1 (calcium voltage-gated channel auxiliary subunit beta 1)
- ACOX3 (acyl-CoA oxidase 3, pristanoyl)
- AP3S2 (adaptor related protein complex 3 subunit sigma 2)
- DENR (density regulated re-initiation and release factor)
- BACE2 (beta-secretase 2)
- FRZB (frizzled related protein)
- CREB3L1 (cAMP responsive element binding protein 3 like 1)
- FFAR2 (free fatty acid receptor 2)
- CTNNA1 (catenin alpha 1)
- HGFAC (HGF activator)
- AK2 (adenylate kinase 2)
- COPS7B (COP9 signalosome subunit 7B)
- ZNF586 (zinc finger protein 586)
- CAMLG (calcium modulating ligand)
- IKBKE (inhibitor of nuclear factor kappa B kinase subunit epsilon)
- EZH1 (enhancer of zeste 1 polycomb repressive complex 2 subunit)
- ALDOA (aldolase, fructose-bisphosphate A)
- CCL18 (C-C motif chemokine ligand 18)
- B4GALT1 (beta-1,4-galactosyltransferase 1)
- CCDC81 (coiled-coil domain containing 81)
- ATP2B2 (ATPase plasma membrane Ca2+ transporting 2)
- EIF1 (eukaryotic translation initiation factor 1)
- RBM15B (RNA binding motif protein 15B)
- RBM6 (RNA binding motif protein 6)
- GMNN (geminin DNA replication inhibitor)
- CLN5 (CLN5 lysosomal BMP synthase)
- GALK1 (galactokinase 1)
- ARFGEF1 (ARF guanine nucleotide exchange factor 1)
- PTP4A2 (protein tyrosine phosphatase 4A2)
- ADRB3 (adrenoceptor beta 3)
- ANPEP (alanyl aminopeptidase, membrane)
- CBFA2T2 (CBFA2/RUNX1 partner transcriptional co-repressor 2)
- JMJD7 (jumonji domain containing 7)
- EXOC6B (exocyst complex component 6B)
- ARSD (arylsulfatase D)
- COPS8 (COP9 signalosome subunit 8)
- C6orf47 (chromosome 6 open reading frame 47)
- BZW1 (basic leucine zipper and W2 domains 1)
- ABCA3 (ATP binding cassette subfamily A member 3)
- PIN1 (peptidylprolyl cis/trans isomerase, NIMA-interacting 1)
- CXCL13 (C-X-C motif chemokine ligand 13)
- PLA2G4A (phospholipase A2 group IVA)
- CLCN7 (Cl-/H+ antiporter 7)
- NAXD (NAD(P)HX dehydratase)
- PMP22 (peripheral myelin protein 22)
- PMPCA (peptidase, mitochondrial processing subunit alpha)
- DDB2 (damage specific DNA binding protein 2)
- APOE (apolipoprotein E)
- KRTAP9-9 (keratin associated protein 9-9)
- MRPS16 (mitochondrial ribosomal protein S16)
- RPL18 (ribosomal protein L18)
- ALX3 (ALX homeobox 3)
- BTBD3 (BTB domain containing 3)
- ADAM17 (ADAM metallopeptidase domain 17)
- PKLR (pyruvate kinase L/R)
- PSME2 (proteasome activator subunit 2)
- NUP188 (nucleoporin 188)
- DSG2 (desmoglein 2)
- ALDH9A1 (aldehyde dehydrogenase 9 family member A1)
- EP400 (E1A binding protein p400)
- ITGB3 (integrin subunit beta 3)
- DLEC1 (DLEC1 cilia and flagella associated protein)
- ADM (adrenomedullin)
- IL1B (interleukin 1 beta)
- CLEC1B (C-type lectin domain family 1 member B)
- ELAVL4 (ELAV like RNA binding protein 4)
- DBP (D-box binding PAR bZIP transcription factor)
- MAPKBP1 (mitogen-activated protein kinase binding protein 1)
- CYB5B (cytochrome b5 type B)
- GFI1B (growth factor independent 1B transcriptional repressor)
- RASGRF1 (Ras protein specific guanine nucleotide releasing factor 1)
- PNLIPRP2 (pancreatic lipase related protein 2 (gene/pseudogene))
- ST3GAL6 (ST3 beta-galactoside alpha-2,3-sialyltransferase 6)
- CD163 (CD163 molecule)
- E2F2 (E2F transcription factor 2)
- ALOX5AP (arachidonate 5-lipoxygenase activating protein)
- ADRB2 (adrenoceptor beta 2)
- OXA1L (OXA1L mitochondrial inner membrane insertase)
- BHMT2 (betaine--homocysteine S-methyltransferase 2)
- FOS (Fos proto-oncogene, AP-1 transcription factor subunit)
- VAV3 (vav guanine nucleotide exchange factor 3)
- INPP1 (inositol polyphosphate-1-phosphatase)
- EPM2A (EPM2A glucan phosphatase, laforin)
- TOMM70 (translocase of outer mitochondrial membrane 70)
- ARID3B (AT-rich interaction domain 3B)
- ARID4B (AT-rich interaction domain 4B)
- KPLCE (KPRP N-terminal and LCE C-terminal like protein)
- EYA2 (EYA transcriptional coactivator and phosphatase 2)
- MRPS2 (mitochondrial ribosomal protein S2)
- ATP2A3 (ATPase sarcoplasmic/endoplasmic reticulum Ca2+ transporting 3)
- EBP (EBP cholestenol delta-isomerase)
- DOCK6 (dedicator of cytokinesis 6)
- TPD52L2 (TPD52 like 2)
- MAPKAPK5 (MAPK activated protein kinase 5)
- ACAP1 (ArfGAP with coiled-coil, ankyrin repeat and PH domains 1)
- SLC25A16 (solute carrier family 25 member 16)
- ACAN (aggrecan)
- ARHGAP11A (Rho GTPase activating protein 11A)
- CERS4 (ceramide synthase 4)
- HMGCR (3-hydroxy-3-methylglutaryl-CoA reductase)
- USP1 (ubiquitin specific peptidase 1)
- AMD1 (adenosylmethionine decarboxylase 1)
- HMBS (hydroxymethylbilane synthase)
- RHOV (ras homolog family member V)
- CASP5 (caspase 5)
- AGPAT5 (1-acylglycerol-3-phosphate O-acyltransferase 5)
- TOR1A (torsin family 1 member A)
- ABCC6 (ATP binding cassette subfamily C member 6)
- KSR1 (kinase suppressor of ras 1)
- RAI14 (retinoic acid induced 14)
- CCDC25 (coiled-coil domain containing 25)
- PLXNA1 (plexin A1)
- NPRL2 (NPR2 like, GATOR1 complex subunit)
- LAMB1 (laminin subunit beta 1)
- KRT5 (keratin 5)
- CCHCR1 (coiled-coil alpha-helical rod protein 1)
- DPT (dermatopontin)
- LIN7A (lin-7 cell polarity scaffold A)
- ADGRB1 (adhesion G protein-coupled receptor B1)
- RARB (retinoic acid receptor beta)
- GRM2 (glutamate metabotropic receptor 2)

Set: CPC006 NCIH508 6H-bibr1532-80.0
